CRCGN016_MCF10A.WT.HP_24H:J11
Homo sapiens, Harmonizome dataset Carcinogenome Chemical Perturbation Carcinogenicity Signatures

dimethylnitrosamine 33.1 um perturbation at 24 h in MCF10A.WT.HP (Carcinogenome)

Set type: small molecule perturbation
Association: gene-small molecule perturbation associations by differential expression of gene following small molecule perturbation
Measurement: gene expression by L1000 assay

Increased expression (8):
MAMLD1, SLC37A4, AGR2, SSBP2, BAMBI, SYNE2, SPAG4, CCNF

Decreased expression (12):
- KDM3A (lysine demethylase 3A)
- TUBB6 (tubulin beta 6 class V)
- BASP1 (brain abundant membrane attached signal protein 1)
- HMG20B (high mobility group 20B)
- GDF15 (growth differentiation factor 15)
- TXNDC9 (thioredoxin domain containing 9)
- PRPF4 (pre-mRNA splicing tri-snRNP complex factor PRPF4)
- KRT14 (keratin 14)
- G3BP1 (G3BP stress granule assembly factor 1)
- SGK1 (serum/glucocorticoid regulated kinase 1)
- ANXA2 (annexin A2)
- ARID4B (AT-rich interaction domain 4B)
